Set: CPC006 HEPG2 6H-importazole-60.0
Species: Homo sapiens
Database: Enrichr library LINCS L1000 Chem Pert
Set type: genes differentially expressed after treatment with a drug or compound
Resource: https://clue.io/

Up-regulated or higher (87):
ABCA5, ABCA6, ADAMTS7, ADGRG1, ADH5, APOE, AQP1, ARID4B, ARID5B, ARL6IP1, ARMC1, ATP11A, ATP2C1, ATP6V0A1, BAHCC1, BCLAF1, BGN, C5, CA4, CACNG4, CACNG5, CALM1, CALU, CARMIL1, CCDC59,
CCHCR1, CCL25, CCR9, CD44, CD84, CDC40, CDC42, CEP76, CHKB, COPZ1, COPZ2, CORO1A, CYLD, CYP2E1, DICER1, DSG2, EIF1AX, EIF4E2, ERVMER34-1, FAIM, FBXL12, FGF5, GNAI2, GTF2E2, HDAC6,
HDGFL3, HNF4G, HNRNPH2, HSP90B1, HSPH1, IGHM, IL1R1, JPT2, LAP3, LSM14A, MARS1, MELK, MTCL1, MVB12B, NABP1, PAX4, PTPRF, REEP5, RFC2, SH3BP5, SLC5A6, SMNDC1, SNTB2, SPAG7, UBQLN2,
UTP14A, ZNF586, ZNF783, ZNF787, ZNF79, ZNHIT2, ZNHIT3, ZNHIT6, ZWILCH, ZWINT, ZXDB, ZXDC

Down-regulated or lower (29):
- CALM1 (calmodulin 1)
- NPM1 (nucleophosmin 1)
- CACNB1 (calcium voltage-gated channel auxiliary subunit beta 1)
- PNLIPRP2 (pancreatic lipase related protein 2 (gene/pseudogene))
- ATP9A (ATPase phospholipid transporting 9A)
- ABCG1 (ATP binding cassette subfamily G member 1)
- ADGRB3 (adhesion G protein-coupled receptor B3)
- DNTTIP2 (deoxynucleotidyltransferase terminal interacting protein 2)
- ADCK2 (aarF domain containing kinase 2)
- HMG20B (high mobility group 20B)
- ATP6V0C (ATPase H+ transporting V0 subunit c)
- ITGB3 (integrin subunit beta 3)
- PHC1 (polyhomeotic homolog 1)
- BMAL1 (basic helix-loop-helix ARNT like 1)
- AMOT (angiomotin)
- FBXO21 (F-box protein 21)
- PMPCA (peptidase, mitochondrial processing subunit alpha)
- FTSJ1 (FtsJ RNA 2'-O-methyltransferase 1)
- DPM3 (dolichyl-phosphate mannosyltransferase subunit 3, regulatory)
- HSPA8 (heat shock protein family A (Hsp70) member 8)
- NR2F6 (nuclear receptor subfamily 2 group F member 6)
- GAR1 (GAR1 ribonucleoprotein)
- JADE2 (jade family PHD finger 2)
- CYBA (cytochrome b-245 alpha chain)
- CCND3 (cyclin D3)
- TMEM109 (transmembrane protein 109)
- LOC100505650
- ABCC6 (ATP binding cassette subfamily C member 6)
- ST3GAL6 (ST3 beta-galactoside alpha-2,3-sialyltransferase 6)
